Organism: Homo sapiens
Source: Enrichr library LINCS L1000 Chem Pert
Set type: genes differentially expressed after treatment with a drug or compound
Resource: https://clue.io/

Up-regulated or higher (91):
ADARB1 ADH5 ADSS2 AGER AHCYL2 APMAP APOA1 APOC4 ARHGAP11A ASRGL1 ASXL2 ATF7IP ATOSB ATP2B1 ATP6V0A1 BCL2 C11orf58 C11orf71 CAPN9 CAPZA2 CARMIL1 CCDC59 CCHCR1 CCKBR CCND2
CD44 CDC14B CLIC1 CNOT3 CNOT8 DCAF11 DECR2 DLEC1 DNAH6 DNAI2 EID1 ENPP1 ERG FBXL12 FGA FGFR3 GTF2E2 HEBP1 HLA-DRA HLF HLTF IER3IP1 IFI44L IFT81 IGF2R
IL6ST ITGA2B JAK2 KARS1 KIF18B KIF2A KIF5B KRT12 LAMB4 LDOC1 LHCGR LOXL2 MOG NFE2L2 NOX4 NPY NR0B1 NR0B2 NUDT18 OPRM1 P2RY13 PAGR1 PAX4 PHC1 PMM2
PPCDC PRCP PTPRC PTPRF RREB1 SHTN1 SLC26A1 SPAG7 SUV39H1 TMEM230 TMT1A TRIM13 TRIM46 UTP14A ZNF148 ZNF329

Down-regulated or lower (92):
- ADORA1 (adenosine A1 receptor)
- AGPAT4 (1-acylglycerol-3-phosphate O-acyltransferase 4)
- ALOX12 (arachidonate 12-lipoxygenase, 12S type)
- AMDHD2 (amidohydrolase domain containing 2)
- ANGPTL2 (angiopoietin like 2)
- ANKRD10 (ankyrin repeat domain 10)
- AP3S2 (adaptor related protein complex 3 subunit sigma 2)
- APPBP2 (amyloid beta precursor protein binding protein 2)
- ARHGAP32 (Rho GTPase activating protein 32)
- ARHGAP44 (Rho GTPase activating protein 44)
- C12orf43 (chromosome 12 open reading frame 43)
- CASP3 (caspase 3)
- CCDC40 (coiled-coil domain 40 molecular ruler complex subunit)
- CDK1 (cyclin dependent kinase 1)
- CEP83 (centrosomal protein 83)
- CHIC2 (cysteine rich hydrophobic domain 2)
- CHRNG (cholinergic receptor nicotinic gamma subunit)
- CNTNAP2 (contactin associated protein 2)
- COL9A2 (collagen type IX alpha 2 chain)
- COPS7A (COP9 signalosome subunit 7A)
- COQ8A (coenzyme Q8A)
- CRIM1 (cysteine rich transmembrane BMP regulator 1)
- CROCC (ciliary rootlet coiled-coil, rootletin)
- CTSE (cathepsin E)
- CX3CR1 (C-X3-C motif chemokine receptor 1)
- CYBB (cytochrome b-245 beta chain)
- CYLD (CYLD lysine 63 deubiquitinase)
- CYP4A11 (cytochrome P450 family 4 subfamily A member 11)
- DARS1 (aspartyl-tRNA synthetase 1)
- DCP1A (decapping mRNA 1A)
- DDIT4 (DNA damage inducible transcript 4)
- DDX41 (DEAD-box helicase 41)
- DENND1C (DENN domain containing 1C)
- DMAC2L (distal membrane arm assembly component 2 like)
- DNAJA3 (DnaJ heat shock protein family (Hsp40) member A3)
- DR1 (down-regulator of transcription 1)
- DUSP1 (dual specificity phosphatase 1)
- EDNRB (endothelin receptor type B)
- EED (embryonic ectoderm development)
- EEF1E1 (eukaryotic translation elongation factor 1 epsilon 1)
- EGFR (epidermal growth factor receptor)
- EIF2B1 (eukaryotic translation initiation factor 2B subunit alpha)
- ELAC1 (elaC ribonuclease Z 1)
- FAM13A (family with sequence similarity 13 member A)
- FBXO11 (F-box protein 11)
- FGF6 (fibroblast growth factor 6)
- FKBP4 (FKBP prolyl isomerase 4)
- FKBPL (FKBP prolyl isomerase like)
- FOXF1 (forkhead box F1)
- FPR3 (formyl peptide receptor 3)
- FZD8 (frizzled class receptor 8)
- GAD1 (glutamate decarboxylase 1)
- GARRE1 (granule associated Rac and RHOG effector 1)
- GJC2 (gap junction protein gamma 2)
- GNB1L (G protein subunit beta 1 like)
- GPX7 (glutathione peroxidase 7)
- GUF1 (GTP binding elongation factor GUF1)
- HPRT1 (hypoxanthine phosphoribosyltransferase 1)
- HROB (homologous recombination factor with OB-fold)
- HTATSF1 (HIV-1 Tat specific factor 1)
- IDS (iduronate 2-sulfatase)
- IL4R (interleukin 4 receptor)
- IQGAP1 (IQ motif containing GTPase activating protein 1)
- JADE2 (jade family PHD finger 2)
- JMJD6 (jumonji domain containing 6, arginine demethylase and lysine hydroxylase)
- KAT6A (lysine acetyltransferase 6A)
- KLHL21 (kelch like family member 21)
- LIPA (lipase A, lysosomal acid type)
- MAP2K5 (mitogen-activated protein kinase kinase 5)
- METRN (meteorin, glial cell differentiation regulator)
- MNAT1 (MNAT1 component of CDK activating kinase)
- NPRL2 (NPR2 like, GATOR1 complex subunit)
- NUP93 (nucleoporin 93)
- NUSAP1 (nucleolar and spindle associated protein 1)
- PLSCR3 (phospholipid scramblase 3)
- PPP1R14B (protein phosphatase 1 regulatory inhibitor subunit 14B)
- PPP1R17 (protein phosphatase 1 regulatory subunit 17)
- PPP1R7 (protein phosphatase 1 regulatory subunit 7)
- PRG4 (proteoglycan 4)
- PRR15L (proline rich 15 like)
- PSMA7 (proteasome 20S subunit alpha 7)
- RFPL2 (ret finger protein like 2)
- RHOV (ras homolog family member V)
- SESN1 (sestrin 1)
- SGCB (sarcoglycan beta)
- SKIC2 (SKI2 subunit of superkiller complex)
- SORBS3 (sorbin and SH3 domain containing 3)
- STAT1 (signal transducer and activator of transcription 1)
- STAT5B (signal transducer and activator of transcription 5B)
- TANC2 (tetratricopeptide repeat, ankyrin repeat and coiled-coil containing 2)
- TAOK2 (TAO kinase 2)
- TCERG1 (transcription elongation regulator 1)

Gene set: CPC008 HT29 6H-ncgc00241077-01-10.0
